Organism: Homo sapiens
Source: CM4AI KOLF21J CRISPRi Gene Perturbation Atlas, Harmonizome

Up-regulated genes (422):
CLCN1 PRPF39 ACSS1 FGF7 AVIL ADAM18 LRRC4 IFT20 S100G UBE2C LINC02798 OTOG NKRF TAS2R4 PGC OPTC ALDH1A2 IL17RB MAGIX ELOC SOX8 PHF1 ARHGDIA TRIM28 POLR3E
RWDD2B TRAP1 POU3F1 FANCB SDR42E1 XPNPEP3 FAM107A NEU1 JMJD7 FBXW12 TIPRL TIMM17B H4C1 ZDHHC11B RTP1 PLCXD2 OST4 RPEL1 TTC36 MROH8 EHF C20orf203 HCRTR2 OLFML1 SEZ6L2
TEX22 WHR1 SYK CMBL PPP2R1A ATMIN TGFB1I1 USP2 C6orf52 MMP19 LEF1 MELTF ZCWPW2 PCDHGB1 HIC1 HCN2 FXYD3 REP15 PNMT LRRC10B GGACT NPIPA2 ATP5MK CHMP7 ADAM33
TPCN1 C1GALT1 OPRL1 ARV1 LGI1 MYOM1 FCGBP COTL1 VDR MAF ANPEP CA3 NIBAN3 BMI1 MICOS10 TRMT9B LURAP1L SAPCD1 OR1R1 TUBB CAPZA1 PRTN3 ADM2 DARS1 SIM2
FBP2 CYP2A6 MOB3C RAB5B PSPN FBXO44 TBCC HK2 CARD9 PDE2A TRDN NTNG2 MASP1 SERTM2 PNMA6A CD53 BMP4 GMEB1 CYGB MPZL2 INMT ARHGEF33 HNRNPR SSUH2 C19orf38
CA1 RAB19 SDSL HERC6 ZNF239 PNO1 GALR2 RAI1 CFAP73 RPS12 GYS2 CCT8 OR56A3 PKP3 LHX2 SERPINB3 SMCO3 GPR146 C19orf81 CDHR1 CAPN12 C2CD2L TNFRSF13C GDPD5 LBP
SPDYE10 MAMLD1 CDC42EP5 WFDC1 PNPLA5 AIRE CD79B RAMP1 OR4D1 EIF2B5 ZPR1 ZNF442 TMEFF2 LMTK1 GDA BNIP3L C1QL3 MCOLN3 UPK1B DAND5 NCOA4 ZBTB42 NME4 ZNF688 CBX4
CPT1A PENK MYH2 ZNF750 METTL26 SKIDA1 MLIP PAX7 CCDC69 GDF5 CNPPD1 LRRC61 RPS7 PVALEF SYT4 CHIT1 KPNA7 GBA3 PLA2G4B ZNF112 P2RY11 GPSM3 WDR55 KYNU DSC3
DUSP13B TCF21 GRAMD1C FBXO15 FHIP1A MMAA LSM11 RPLP1 CTAGE15 DNAH7 SCN2A PLCZ1 EFCAB9 GCNT7 TMEM275 LYST ACTG2 KCNJ12 MAFA PADI4 ZNF414 ATP11B CPED1 SPDYE1 HIGD2B
KCNK2 CCR3 NDUFB7 TNRC6B PDCD5 APOBEC3H RPS3 MEIOSIN NPB C1orf162 GCKR HNRNPUL1 SHC4 ADAMTS9 RPS4X DPYSL4 SIAH3 STAC2 RPL39 ZNF483 ACD RNF38 GOLGA6L10 RPS11 PABPC1L2B
UNC5A ZNF517 SPMIP4 TTC16 DNAAF19 FAM9C KCNK7 OXER1 RPL32 CELA2B ICE2 TRPC4AP CABIN1 GLO1 NRN1 DRC3 C5AR1 VN1R1 ZNF778 GRID1 PRRC2C CDKN2C TENT5D GPT2 BSG
GRB7 ZNF524 ATP10D CDK5 ARHGAP9 RPL30 CIMAP1D MRPL18 SUCLG2 LMOD1 GDF6 TUBB1 LRRC27 SLC1A2 LIF PCDHGB7 TMEM59 IGSF22 RPS3A SOSTDC1 ZNF577 MT1X CTF1 TMEM176A BTG1
ICA1L TMEM258 KLF17 PRB3 KLHL10 FYB2 PPM1M GJC3 LTB4R SLA CXXC5 GGT7 TXK SERPIND1 KLF11 KCTD11 UHMK1 HYAL3 MAP10 ISM1 TTLL8 PHETA1 RGS20 CDH26 CERCAM
IPO13 GDPGP1 EDEM2 RPS10 RASGEF1C EIF4EBP3 AZU1 KDM3B RPS16 FA2H MATN3 SIRT4 RNASE1 GLRB PPP1R3C SATL1 TOR4A OLFM4 PWWP2B ATAD3A NCCRP1 KLHL20 GABRA2 SMKR1 C22orf31
DGKQ SERPINB7 SLC2A9 MSC SLITRK4 ZNF491 CLDN22 IL5RA B3GAT3 SYCP3 LIME1 UQCRH BMX CPB2 CALCRL CFD RPL41 S1PR1 GLIPR1L1 ADAM2 TRPV5 C11orf42 EPDR1 LRRC59 TATDN3
RHBDL1 OR3A2 BHLHA15 CABP1 SLC6A1 GIP AOC3 ANGPT4 FAM161B TM4SF20 RBM12B LILRB5 VKORC1 GHDC CDKN2B ATP8B3 TMEM229B ULBP3 TGFB3 DAW1 TNFAIP3 GABRR1 MANSC1 C1orf115 ZNF540
INSL3 CPHXL2 SIRT2 CPEB1 GPRASP2 NOL3 CELF6 GPSM1 NIT1 MAPRE3 CDH15 GRIN3A MAGEB6 ZYX PSEN1 RPS14 STAB2 SLC7A14 RPF1 PCDH20 PCBD2 MGAT5B

Silenced gene: REV3L
